# BB-51-DP49_10uM

Organism: Homo sapiens
Source: Harmonizome dataset NIBR DRUG-seq U2OS MoA Box Gene Expression Profiles
Set type: drug perturbation
Association: gene-drug perturbation associations by differential expression of gene following drug perturbation
Measurement: gene expression by RNA-seq

Dose=10uM, 2-[(4-but-3-enoxyphenyl)sulfonyl-[[4-(1,2,4-triazol-1-yl)phenyl]methyl]amino]-N-hydroxyacetamide, MMP-9 (Gelatinase B) Inhibitors;MMP-2 (Gelatinase A) Inhibitors targeting MMP2, MMP9 (Novartis, 9827047)

Increased expression (27):
UBC, RPS15, RPS5, PHPT1, RPL18, LGALS1, C19orf33, C12orf57, NDUFA3, COX5B, ELOB, LAMTOR4, CSNK2B, EDF1, ROMO1, TSTD1, RPL18A, S100A6, SSR4, BLVRB, RPS11, TIMM17B, VPS28, RPL37A, TIMP1,
FLYWCH1, FAU

Decreased expression (41):
BNIP2, MMP9, SS18L1, EIF1, PAIP1, DHTKD1, TM2D3, YBX3, EIF4H, ACTG1, LSM12, CASP3, AKR1B1, SPTLC2, GEMIN6, NHSL2, TOP2B, STAU1, STAMBPL1, CHMP5, MTCH1, TMEM158, SCFD1, PITPNB, SRSF3,
SVIP, TUBB6, MED7, IDS, KPNB1, PLAGL1, HDAC1, SLC25A32, EFL1, IDI1, LPIN2, EXOSC3, RAB5IF, TGM2, LTAP1, MFSD1

Link: https://pubchem.ncbi.nlm.nih.gov/compound/9827047
